Set: Staphylococcus aureus_human_macrophage_GDS4931_microbe:60
Species: Homo sapiens
Database: Enrichr library Microbe Perturbations from GEO
Study: GDS4931
Set type: genes differentially expressed after infection
Resource: http://www.ncbi.nlm.nih.gov/geo/

Up-regulated or higher (320):
ACOT9, ACSL1, ACSL5, ADAR, ADGRE5, ADM, AKR1B1, ALAS1, ALCAM, ALOX5AP, ANPEP, APOO, AQP9, ARF4, ARL8B, ARPC3, ATF4, ATOX1, ATP1B3, ATP6V0B, ATP6V1B2, ATP6V1E1, B4GALT5, BASP1, BCL2A1,
BST2, BTG1, C1orf122, C5AR1, C5orf15, CA12, CAPG, CASP1, CCL1, CCL15-CCL14, CCL18, CCL20, CCL22, CCL3, CCL4, CCL5, CCR1, CCR7, CD14, CD274, CD300LF, CD40, CD48, CD55, CD82,
CD83, CD86, CDC37, CDKN1A, CEBPB, CFB, CFLAR, CHIC2, CHMP5, CHST2, CLIC1, CMPK2, COXFA4L3, CREG1, CSF1, CSF2RB, CSTA, CTSD, CTSH, CTSL, CTSLP8, CXCL1, CXCL16, CXCL2, CXCL3,
CXCL5, CXCL8, CYB5R3, CYP1B1, CYP27B1, CYSTM1, DDIT4, DENND5A, DNAJA1, DNAJB11, DTX3L, DUSP1, DUSP5, DUSP6, DYNLT1, EBI3, EIF1B, EPB41L3, EPSTI1, EREG, ETS2, FBXO6, FCER1G, FCGR2A, FPR2,
G0S2, G6PD, GBA1LP, GBP1, GBP3, GBP5, GCH1, GEM, GK, GK3, GLA, GLRX, GNA15, GPR84, GRAMD1A, GRB2, GREM1, GRINA, GSTO1, H2AC19, H2BC12, HBEGF, HCK, HERPUD1, HIF1A,
HLA-B, HLA-C, HLA-E, HLA-F, HLA-G, HLA-J, HSP90B1, HSPA1A, HSPA5, HYOU1, ICAM1, IDO1, IER3, IFI27, IFI35, IFI6, IFIT3, IFITM1, IFITM2, IFITM3, IL10RA, IL15RA, IL1A, IL1B, IL1RN,
IL3RA, IL7R, INHBA, IRF1, IRF7, IRF9, ISG15, ITGA5, ITGB8, ITPRIP, KARS1, KCNN4, KYNU, LAMP3, LAP3, LGALS3BP, LILRA3, LINC00621, LITAF, LOC731424, LY6E, MAFF, MANF, MARCKS, MCEMP1,
MCL1, METRNL, MGAT1, MMP1, MMP19, MMP7, MRC1, MRPS6, MS4A7, MT1E, MT1F, MT1H, MT1HL1, MT1X, MT2A, MTHFD2, MUCL1, MVP, MX1, MX2, MYD88, MYL12A, MYL12B, MYO1G, NAMPT,
NBN, NCF1, NCF1C, NCOA4, NDP, NDRG1, NFKB1, NFKBIA, NINJ1, NMI, OAS1, OAS3, OGFRL1, PARP12, PFKFB3, PIK3AP1, PILRA, PIM3, PLA2G7, PLAUR, PLSCR1, PNRC1, PPIF, PPP1R15B, PPP1R18,
PROCR, PSMA6, PSMB3, PSMB8, PSMB9, PSME1, PSME2, PSTPIP2, PTAFR, PTGES, PTGS2, PTTG1IP, RAB10, RAB13, RAB31, RAP1B, RCAN1, RCN1, RFTN1, RHBDD2, RHOG, RILPL2, RIPK2, RNF149, RNF19B,
RSAD2, S100A9, SAMD9L, SAMSN1, SAT1, SCG5, SDC2, SDC4, SDS, SEC61G, SELENOS, SERPINB2, SH3BP5, SIGLEC1, SLA, SLAMF7, SLC15A3, SLC16A6, SLC1A2, SLC2A3, SLC2A6, SLC31A2, SLC3A2, SLC5A3, SLC7A11,
SLC7A7, SNX10, SOD2, SPHK1, SPPL2A, SQOR, SRGN, SRXN1, SSR2, STAT1, STAT4, STOM, SUSD6, TAP1, TCEAL9, TDP2, TFPI2, TFRC, TIMP1, TLR2, TM4SF1, TMBIM1, TMEM123, TMEM135, TMT1B,
TNF, TNFAIP2, TNFAIP3, TNFAIP6, TNFSF15, TNIP1, TOR1B, TRAF1, TRIM22, TXN, TXNRD1, TYMP, TYROBP, UBB, UBE2L6, UPP1, UXS1, VMA22, WARS1, ZC3H12A

Down-regulated or lower (280):
HMGN2, EEF2, COX7A2, EIF3L, RRM2, RPL32, RNASET2, RPS12, LOC100133583, PHB2, LPL, RPL27, TUBA1A, MIF, PRXL2B, HLA-DRB1, IARS1, RPL5, CIAO2A, SCP2, TMEM14C, RPL31, ITGAE, PRDX6, ANXA2P2,
GALNT12, RPS21, RPS3, COTL1, NDUFB5, S100A4, RPL41, LY96, HSP90AB1, SLC26A11, EEF1G, MPEG1, EPS8, CSDE1, MDH1, CD52, UQCRC1, RPS8, PPT1, TTC3, PABPC3, OXA1L, COX7C, CD302, FGL2,
DPYSL2, LTA4H, BANF1, UBA52, CORO1C, DNASE2B, SGK1, CDK2AP1, NME1-NME2, HLA-DRB4, H2AZ1, SPP1, DCAF6, RBBP7, GPAT2, SLC27A1, RPL39, RPL14, ARHGEF3, FCMR, C1QBP, FABP5, ANP32B, RPS14P3, PI4KAP1,
RASSF2, NCAPH, EIF4B, RPL3, FGR, NDUFA1, APOC2, MRPL15, RPS17, RPS16, CCNG1, COX5A, MREG, COXFA4, ZYX, NAP1L1, FCHO2, GPX3, GTF3A, SNHG6, RACK1, RPL8, RPL27A, RPS25, SRP9,
RPS3A, EIF3E, ACOT7, CTSK, RPS6, C3, RPL29, SOD1, NACA, GCLC, CD9, RPSA, EVI2B, PRKACB, TUBB, PTDSS1, PLTP, LOC100131993, EIF3K, RPL18AP3, SLC29A3, TIMP2, RPS13, EMP3, RPL34,
RPL7A, SHTN1, GJB2, HLA-DMB, UQCRH, CA2, VAMP3, TMA7, TGFBI, YBX1, C6orf62, ADA2, PABPC1, RPL30, C1QA, HLA-DQA1, AP3S1, LYZ, RPS11, MYADM, RPL10A, RPS20, RPS27, STIP1, SLC25A3,
ACADM, RPL26, EEF1B2, RPL15, PTGDS, UCP2, PABPC4, CS, NDUFB9, GGCT, FBP1, VSIG4, RPS7, RPL9, APOC1, ZDHHC7, SPARC, UQCRC2, TTYH3, RPLP0P6, PRXL2A, MIR1244-3, RPL21, CD84, RLIM,
CYFIP1, RPS2, FN1, SDCBP, RPL23, HMGN3, EVL, RPS4X, PPP1CC, LOC158960, ODC1, ARHGDIB, UQCRQ, ACAT2, RPL7, HADHB, HTRA4, RPL12, VAT1, PCNA, RPL19, CEBPA, HSPA8, ATIC, RPS23,
QARS, MNDA, BLVRB, TM6SF1, TUBA1B, RPL35, NIPSNAP2, IMPA2, RPS29, BCAT1, CALM2, VDAC2, C19orf53, RPS19, SLC25A6, TUBB4B, RPL24, CTSS, RPL23A, FAU, NPM1, LOC100509635, GALNT1, TREM2, RPS18,
STARD7, FCN1, COX5B, CYP51A1, RPS5, SH3BGRL, ERP29, RPL17, RPL4, PTMA, FTH1P5, GPNMB, KCNJ5-AS1, RPL13AP6, GASK1B, LY86, C1QC, ABHD2, LGALS2, COL8A2, KIAA0930, CHCHD10, NARS1, APOE, RPL13A,
RPLP0, HAMP, DBI, HSPD1, MSMO1, CYC1, SH3BGRL3, AHCY, RPS4Y1, HNRNPA1P10, SLC25A5, ATP5F1B, PARK7, UQCRFS1, C16orf54, CRABP2, ACP5, RAN, LDHB, FIS1, CYP27A1, CD36, RPL22, MXI1, RPL36A,
RPL13, RPL11, ATP5PB, TRMT5, ATP5MJ
